# CPC013 MCF7 6H-BRD-K64606589-10.0

Organism: Homo sapiens
Source: Enrichr library LINCS L1000 Chem Pert
Set type: genes differentially expressed after treatment with a drug or compound
Resource: https://clue.io/

Up-regulated or higher (111):
ACADL ACTL7A AKAP17A ALDH1B1 ALG12 AMDHD2 ANGPTL2 ANKRA2 AP1S1 ARHGAP28 ARL4C ASAP3 ATP6V0A2 AURKA AVP BAP1 BAX BHMT2 BNIP3 C10orf95 CA12 CA5BP1 CCDC144A CCKBR CCL19
CCNA1 CCNA2 CD3E CDKN2A CEP72 CFH CHRDL1 CMPK1 COCH COL18A1 COL1A1 COPS7B COPS8 CPNE6 CRH CRISP1 CTSS CYP2A6 CYP2E1 DAPK1 DDX52 DENND5B DHRS12 DLGAP1 DMTN
DNAH3 DNASE1L3 DR1 DST DUSP1 DUSP22 ELK1 EN1 EN2 FOSL2 FSHB GBE1 GHR GNAI3 GRK6 GRN GTF2H3 GZMK HTR5A IGF2R ITGB3 KIR3DL1 KRT10 LHFPL6 LONP2
MAP3K4 MCOLN1 MELK MPIG6B NEU2 NFIB NOTCH1 NPTN NR2F6 NRG1 PAGR1 PATJ PIN1P1 PLPBP PLS1 PNLIPRP2 POU3F2 PPIG PROS1 PTK2B PTPRF RAB3GAP2 RASA1 REX1BD SLC17A7
ST3GAL6 TBC1D9B TCP10L3 TCP11L1 TEDC2 ULK2 VCAM1 VWA7 WWC2 YBX1 ZNF862

Down-regulated or lower (108):
AASDHPPT, ACSBG1, ACTR2, ADD3, ALDOC, ALX3, ALX4, APAF1, APBA2, APC2, ARAP2, ARHGAP25, ARHGAP32, ARHGEF17, ARID4B, ASGR1, ASPN, ATG9A, ATP2A3, ATP2C1, ATP9A, B3GALT1, B3GNT1, BECN1, CA3,
CADM4, CAMK2B, CAPZB, CASP1, CASP3, CCHCR1, CCL18, CD3G, CD4, CD81, CD84, CDH3, CDK5RAP3, CELA2B, CGGBP1, CHD3, CISD1, CLCNKB, CLN3, CREB3L1, CSPG5, CTNND1, CTRL, CYP1A1, DAXX,
DBP, DMAC2L, DNAI2, DNAJC4, DNM2, DOCK6, DSP, ELAVL1, ELK4, EP300, ERAP1, FBXO11, FGFR2, FOXM1, GAPDH, GNPAT, GNPDA1, GPR161, HFE, HINT1, HLA-DMA, HLA-DRA, HMG20B, HNRNPDL, IGF2R,
JMJD6, KBTBD2, KHDC4, LINC01565, METRN, METTL4, MNAT1, MOG, NOSIP, NPRL3, NUSAP1, OXA1L, P3H2, PCM1, PRR15L, PTPRK, RAB3GAP1, RFX5, SESN1, SMNDC1, SNTB2, TCERG1, TMCO1, TRAPPC6A, TUBB6,
USP14, VPS72, ZNF783, ZNF787, ZNF79, ZNHIT2, ZNHIT3, ZNHIT6
